Organism: Homo sapiens
Source: Enrichr library LINCS L1000 Chem Pert
Set type: genes differentially expressed after treatment with a drug or compound
Resource: https://clue.io/

Up-regulated or higher (79):
- CCDC144A (coiled-coil domain containing 144A)
- NPM1 (nucleophosmin 1)
- ARHGAP33 (Rho GTPase activating protein 33)
- DR1 (down-regulator of transcription 1)
- GP2 (glycoprotein 2)
- DMTN (dematin actin binding protein)
- PTPRC (protein tyrosine phosphatase receptor type C)
- IDS (iduronate 2-sulfatase)
- PLS1 (plastin 1)
- ARHGAP35 (Rho GTPase activating protein 35)
- PAGR1 (PAXIP1 associated glutamate rich protein 1)
- B9D2 (B9 domain containing 2)
- ZWINT (ZW10 interacting kinetochore protein)
- ZNF586 (zinc finger protein 586)
- GNAI3 (G protein subunit alpha i3)
- CHRDL1 (chordin like 1)
- ZNF91 (zinc finger protein 91)
- FOSL2 (FOS like 2, AP-1 transcription factor subunit)
- CA12 (carbonic anhydrase 12)
- ALDH18A1 (aldehyde dehydrogenase 18 family member A1)
- GTF2H3 (general transcription factor IIH subunit 3)
- NR3C1 (nuclear receptor subfamily 3 group C member 1)
- MMP1 (matrix metallopeptidase 1)
- COPS7B (COP9 signalosome subunit 7B)
- ZBTB35 (zinc finger and BTB domain containing 35)
- BAIAP2 (BAR/IMD domain containing adaptor protein 2)
- DAPK1 (death associated protein kinase 1)
- GADD45A (growth arrest and DNA damage inducible alpha)
- COL18A1 (collagen type XVIII alpha 1 chain)
- GHR (growth hormone receptor)
- COL1A1 (collagen type I alpha 1 chain)
- EPOR (erythropoietin receptor)
- PROM1 (prominin 1)
- NRXN2 (neurexin 2)
- ATXN10 (ataxin 10)
- EPHA3 (EPH receptor A3)
- ZXDC (ZXD family zinc finger C)
- COPS8 (COP9 signalosome subunit 8)
- ZXDB (zinc finger X-linked duplicated B)
- DBH (dopamine beta-hydroxylase)
- EN1 (engrailed homeobox 1)
- TMEM109 (transmembrane protein 109)
- NOTCH1 (notch receptor 1)
- FAM135A (family with sequence similarity 135 member A)
- DDX52 (DExD-box helicase 52)
- ERBB3 (erb-b2 receptor tyrosine kinase 3)
- APOE (apolipoprotein E)
- ZNF83 (zinc finger protein 83)
- GBE1 (1,4-alpha-glucan branching enzyme 1)
- BIRC2 (baculoviral IAP repeat containing 2)
- DPT (dermatopontin)
- ZNF862 (zinc finger protein 862)
- DHRS12 (dehydrogenase/reductase 12)
- ALDH7A1 (aldehyde dehydrogenase 7 family member A1)
- CIB2 (calcium and integrin binding family member 2)
- CFH (complement factor H)
- HSPH1 (heat shock protein family H (Hsp110) member 1)
- CALCRL (calcitonin receptor like receptor)
- GNAS (GNAS complex locus)
- ARL4C (ARF like GTPase 4C)
- MELK (maternal embryonic leucine zipper kinase)
- CCNA2 (cyclin A2)
- DNAH3 (dynein axonemal heavy chain 3)
- CMPK1 (cytidine/uridine monophosphate kinase 1)
- MAMLD1 (mastermind like domain containing 1)
- SLC37A4 (solute carrier family 37 member 4)
- H2AX (H2A.X variant histone)
- ASPH (aspartate beta-hydroxylase)
- ZNF821 (zinc finger protein 821)
- ABCA5 (ATP binding cassette subfamily A member 5)
- RAB31 (RAB31, member RAS oncogene family)
- ATXN2L (ataxin 2 like)
- TLL2 (tolloid like 2)
- AGL (amylo-alpha-1,6-glucosidase and 4-alpha-glucanotransferase)
- KIR3DL1 (killer cell immunoglobulin like receptor, three Ig domains and long cytoplasmic tail 1)
- NRG1 (neuregulin 1)
- ARHGAP28 (Rho GTPase activating protein 28)
- BNIP3 (BCL2 interacting protein 3)
- NAXD (NAD(P)HX dehydratase)

Down-regulated or lower (69):
HUNK, DSP, NUSAP1, CHD3, AGK, CYLD, ARAP2, EMILIN2, PCM1, AKT3, ARID4B, HFE, ARHGAP33, IFNA2, DNMT1, ASMT, CAPZA2, USP14, NUP214, CACNA1I, FKBP1A, GAL, HRH3, ARHGAP32, CD3G,
ARHGAP25, ELK4, LINC01565, AFM, CISD1, DMAC2L, AASS, GBX1, CD24, CD6, CCHCR1, B3GALT1, ALDOC, PTGES, METRN, KBTBD2, APBB2, ADCY2, SNX11, ECEL1, FAM171A1, CRB1, CDK10, SMNDC1, HBB,
RFC2, CLEC7A, NOC2L, MNAT1, ERAP1, CD4, BAZ2A, BMP4, TMCO1, TUBB6, HOXA10, FOXM1, ASB4, ASGR1, HNRNPDL, JMJD6, CLCNKB, DNAI2, EIF5A

Gene set: CPC008 MCF7 6H-BRD-K98676510-10.0
